Set: clocortolone
Species: Homo sapiens
Database: Harmonizome dataset LINCS L1000 CMAP Chemical Perturbation Consensus Signatures
Set type: small molecule perturbation
Association: gene-small molecule associations by differential expression of gene following small molecule perturbation
Measurement: gene expression by L1000 assay

Increased expression (17):
- DFFB (DNA fragmentation factor subunit beta)
- TRDN (triadin)
- MYOT (myotilin)
- CSRP3 (cysteine and glycine rich protein 3)
- COQ8A (coenzyme Q8A)
- MYH2 (myosin heavy chain 2)
- MYL2 (myosin light chain 2)
- CASQ1 (calsequestrin 1)
- ACTA1 (actin alpha 1, skeletal muscle)
- NEB (nebulin)
- MYH7 (myosin heavy chain 7)
- SYNPO2L (synaptopodin 2 like)
- PAQR5 (progestin and adipoQ receptor family member 5)
- SIRT3 (sirtuin 3)
- KLHL41 (kelch like family member 41)
- PPP1R3A (protein phosphatase 1 regulatory subunit 3A)
- E2F2 (E2F transcription factor 2)

Decreased expression (2):
STUB1, CASP10
